Gene list: CPC006 SW948 6H-BRD-K25737009-40.0
Species: Homo sapiens
Database: Enrichr library LINCS L1000 Chem Pert
Set type: genes differentially expressed after treatment with a drug or compound
Resource: https://clue.io/

Up-regulated or higher (89):
ADH5, APBA1, ARID5B, ARIH1, ATP11A, BCL7C, BTD, C1orf116, C1orf35, CA14, CARMIL1, CCL25, CCND2, CD40, CD44, CEP104, CFLAR, CLDN7, CLEC16A, CMAS, COCH, COL4A3, COPZ2, CPNE6, DDX28,
DICER1, DMAC2, DYRK2, DYSF, EI24, EPS15, FGF14, FOXC2, GATM, H2BC4, HNF4G, HOMER2, HSP90B1, HTR5A, HUS1, IDH3A, IFI44L, IL16, IL17RC, INKA2, INVS, JAK3, KDM4A, KIF18B, KIRREL1,
KLHL26, MCTP1, MEAK7, MELK, MVB12B, MYO10, NPHP4, NPR1, NR3C1, NRSN2, NRTN, ODR4, P2RY14, P2RY2, P4HA2, PATJ, PHGDH, PHKB, PNP, POLG2, PPIA, PRKCI, PTPRC, RAD50, RASA1,
RBCK1, RBFOX1, RNF34, RTN3, SNX3, SZRD1, TADA3, TAF1A, TAX1BP1, TCP10L3, TFCP2, UBQLN2, UTP14A, VAMP1

Down-regulated or lower (91):
- COG7 (component of oligomeric golgi complex 7)
- ACOT7 (acyl-CoA thioesterase 7)
- SBSPON (somatomedin B and thrombospondin type 1 domain containing)
- DFFB (DNA fragmentation factor subunit beta)
- RAB11FIP2 (RAB11 family interacting protein 2)
- LSM5 (LSM5 homolog, U6 small nuclear RNA and mRNA degradation associated)
- HEPH (hephaestin)
- ATG3 (autophagy related 3)
- CACNA1A (calcium voltage-gated channel subunit alpha1 A)
- EXOC6B (exocyst complex component 6B)
- CAPN1 (calpain 1)
- CCL19 (C-C motif chemokine ligand 19)
- CDSN (corneodesmosin)
- NUDT21 (nudix hydrolase 21)
- HLA-DRA (major histocompatibility complex, class II, DR alpha)
- AHNAK (AHNAK nucleoprotein)
- C1orf56 (chromosome 1 open reading frame 56)
- CHKA (choline kinase alpha)
- BDH2 (3-hydroxybutyrate dehydrogenase 2)
- CACNB1 (calcium voltage-gated channel auxiliary subunit beta 1)
- HNRNPH2 (heterogeneous nuclear ribonucleoprotein H2)
- CSTF1 (cleavage stimulation factor subunit 1)
- SINHCAF (SIN3-HDAC complex associated factor)
- CS (citrate synthase)
- CYBB (cytochrome b-245 beta chain)
- DICER1 (dicer 1, ribonuclease III)
- APPBP2 (amyloid beta precursor protein binding protein 2)
- CNTLN (centlein)
- ATXN7L1 (ataxin 7 like 1)
- ABHD3 (abhydrolase domain containing 3, phospholipase)
- FEV (FEV transcription factor, ETS family member)
- AAK1 (AP2 associated kinase 1)
- FOXG1 (forkhead box G1)
- ADM (adrenomedullin)
- CCL5 (C-C motif chemokine ligand 5)
- NIT1 (nitrilase 1)
- NIPSNAP1 (nipsnap homolog 1)
- SOX11 (SRY-box transcription factor 11)
- TMEM230 (transmembrane protein 230)
- C10orf95 (chromosome 10 open reading frame 95)
- SATB1 (SATB homeobox 1)
- ADAM28 (ADAM metallopeptidase domain 28)
- ADO (2-aminoethanethiol dioxygenase)
- BACE2 (beta-secretase 2)
- CHN2 (chimerin 2)
- CD163 (CD163 molecule)
- ENPP1 (ectonucleotide pyrophosphatase/phosphodiesterase 1)
- ADAM3A (ADAM metallopeptidase domain 3A (pseudogene))
- AK2 (adenylate kinase 2)
- CASP7 (caspase 7)
- ARL4C (ARF like GTPase 4C)
- CFHR2 (complement factor H related 2)
- SLC35F6 (solute carrier family 35 member F6)
- OXA1L (OXA1L mitochondrial inner membrane insertase)
- RFX5 (regulatory factor X5)
- C2orf72 (chromosome 2 open reading frame 72)
- ACAA1 (acetyl-CoA acyltransferase 1)
- CHEK2 (checkpoint kinase 2)
- FFAR2 (free fatty acid receptor 2)
- DOCK2 (dedicator of cytokinesis 2)
- BEND5 (BEN domain containing 5)
- CIB2 (calcium and integrin binding family member 2)
- EHMT1 (euchromatic histone lysine methyltransferase 1)
- DCAF8 (DDB1 and CUL4 associated factor 8)
- CUL4B (cullin 4B)
- EPRS1 (glutamyl-prolyl-tRNA synthetase 1)
- C1GALT1 (core 1 synthase, glycoprotein-N-acetylgalactosamine 3-beta-galactosyltransferase 1)
- ATP2A3 (ATPase sarcoplasmic/endoplasmic reticulum Ca2+ transporting 3)
- CKLF (chemokine like factor)
- MAPKBP1 (mitogen-activated protein kinase binding protein 1)
- HOOK1 (hook microtubule tethering protein 1)
- SCAND1 (SCAN domain containing 1)
- DNAH3 (dynein axonemal heavy chain 3)
- NALF2 (NALCN channel auxiliary factor 2)
- IGF2BP2 (insulin like growth factor 2 mRNA binding protein 2)
- ABCF3 (ATP binding cassette subfamily F member 3)
- CASP2 (caspase 2)
- ATP9A (ATPase phospholipid transporting 9A)
- CDC14B (cell division cycle 14B)
- CHMP6 (charged multivesicular body protein 6)
- C5 (complement C5)
- CNN3 (calponin 3)
- CCT3 (chaperonin containing TCP1 subunit 3)
- ARPC2 (actin related protein 2/3 complex subunit 2)
- HMG20B (high mobility group 20B)
- BPIFA1 (BPI fold containing family A member 1)
- RETREG2 (reticulophagy regulator family member 2)
- PUM2 (pumilio RNA binding family member 2)
- CDKN2AIP (CDKN2A interacting protein)
- ATP6V0A2 (ATPase H+ transporting V0 subunit a2)
- ABHD2 (abhydrolase domain containing 2, acylglycerol lipase)
